Organism: Homo sapiens
Source: Harmonizome dataset LINCS L1000 CMAP Signatures of Differentially Expressed Genes for Small Molecules
Set type: small molecule perturbation
Association: gene-small molecule associations by differential expression of gene following small molecule perturbation
Measurement: gene expression by L1000 assay

Increased expression (58):
1060P11.3 ADH1B APOBEC3B AREG AURKA C7 CAST CCNA2 CEACAM5 CEACAM6 CEP55 CHN1 CIT CRELD2 CYP51A1 EMP2 EPAS1 F3 FDFT1 FGG FN1 GARRE1 GPRC5A GTSE1 HMGB3
ID1 IGKC IGKV1-5 IGL IGLL3P IRS2 ISG20 JCHAIN KIF14 KIF20A KIF2C LDLR LRRFIP1 LTB MAFF MKI67 MT1E MT1F NAV2 NEK2 NKX2-1 NPY1R NSDHL PLK1 PPL
SCD SCNN1A SERPINB2 SQLE STXBP1 TCIM TGFB1I1 TPX2

Decreased expression (32):
PPA2 CD47 TIMM9 LYZ TPD52L1 AOX1 CA12 YWHAE AKR1C3 COX11 TARP PRKCA ZFP36L2 RFK TRD FHL1 TCTA CD200 HOMER1 FAR2 KCTD12 NRCAM NME1 ITGAM CHI3L1
PRNP FGL2 B3GNT1 ACAT1 IARS2 IQGAP2 KCNJ2

Gene list: BRD-K59369769_N-(4-(4-(3-methyl-1H-pyrazol-5-ylamino)-6-(4-methylpiperazin-1-yl)pyrimidin-2-ylthio)phenyl)cyclopropanecarboxamide VX-680_VCAP_24.0_h_10.0_um
